Gene list: Dorzolamide (hydrochloride)_SW1417
Species: Homo sapiens
Database: Harmonizome dataset Tahoe Therapeutics Tahoe 100M Perturbation Atlas
Description: Dorzolamide (hydrochloride) perturbation in SW1417 cell line (Tahoe Therapeutics)
Set type: drug perturbation
Association: gene-drug perturbation associations by differential expression of gene following drug perturbation
Measurement: gene expression by RNA-seq

Increased expression (100):
PTMA, FTL, HSP90AB1, RPS6, TMSB10, RPS3, HSP90AA1, GOLGA4, RPS12, RPL12, LOC102724023, B2M, RPL35A, RPL37A, RPL18, RPLP1, RPS19, RPS2, CALM2, HSP90B1, RPL26, RPLP2, PRRC2C, DSPP, ESYT2,
RPL31, SET, GPRC5A, EIF1, KTN1, RPS8, RPS21, RPL23, HLA-A, MAML2, PABPC1, RPL37, TMSB4X, KRT18, TOP2A, NPM1, CBX3, RPS17, EPCAM, EZR, RPS13, TMF1, PKM, RBM25, PSMA7,
S100A6, RPS5, KRT19, ZMYND8, RACK1, RPS14, RPL4, TPM3, ANP32B, RPL13A, RPL36, RPL19, GAPDH, P4HA1, RPL28, MKI67, HSPD1, EIF5B, SRRM2, RPS27A, RPL17-C18orf32, KIF5B, S100A9, CST3, SDK1,
RPL32, HMGB2, GSTP1, FOSL1, KRT8, TEAD1, RPL35, DNAJC5, CEMIP, SOX4, ENO1, NUCKS1, HNRNPA1, CALM1, RPL30, RPS4X, NQO1, RPL11, RPS27, ATP5F1E, PNN, GNAS, CENPF, XPO1, RBM39

Decreased expression (100):
NCEH1, EPS8, HSPA5, RHEB, VCL, ACTN4, SMURF2, TNFRSF21, SLC20A2, BCL2L1, UBE2H, SNX9, NEDD4L, FAM3C, NCOA3, IARS1, UBE2E2, CTBP2, TGFA, PTPRN2, NEBL, ECT2, PLSCR1, TES, DCBLD2,
PTPRK, SMAD2, PUM2, ARHGAP42, EIF3H, STT3B, SPRED2, GULP1, MKLN1, VMP1, FHL2, TOP1, PICALM, LRPPRC, OGT, OXSR1, SNTB1, ANKRD28, EPB41L5, PARD6B, ABTB2, CSNK1A1, ZFAND6, SIK3, RYBP,
KCNH8, ARHGAP12, MYO1E, ANKRD11, HBP1, DLC1, PPP2CA, IFRD1, TJP1, RALY, COPB2, DYRK1A, DDX5, CNOT1, EWSR1, CADPS, CPEB4, IQCJ-SCHIP1, CARS1, TRIB1, NUP98, KPNA4, PAN3, FNDC3A, PELI2,
GNB1, CD55, RCOR1, USP3, CFAP73, ANKRD17, MICAL2, PPP6R3, USP6NL, CDK13, STAU1, OLA1, AGO2, DDX42, ARIH1, VPS13B, MYSM1, RAB1B, RAD21, CAPZA2, ACTR3, SLC7A11, ANXA2, GAREM1, PMM2
